Organism: Mus musculus
Source: Enrichr library Gene Perturbations from GEO
Set type: genes differentially expressed after knockdown, knockout, mutation or overexpression of the named gene
Resource: http://www.ncbi.nlm.nih.gov/geo/

Up-regulated or higher (6):
- Gkn1 (gastrokine 1)
- Gkn2 (gastrokine 2)
- Hkdc1 (hexokinase domain containing 1)
- Rhox6 (reproductive homeobox 6)
- Rhox9 (reproductive homeobox 9)
- Ttr (transthyretin)

Down-regulated or lower (594):
Cox6c, Prmt1, Rps10, Tmed9, Bex3, S100a10, Sumo1, Tceal9, Slirp, Bex1, Hnrnpf, Ctbp2, Trim28, Gdi2, Sap18b, Matr3, Rps6-ps4, Ifitm3, Rpl35, Rps3a1, Phldb2, Rps7, Phlda3, Sem1, Snx17,
Tomm6, Rpl12, Eif3a, Cnih1, Vcl, Hnrnpa0, Cited2, Spcs1, Ddx5, F2r, Tmsb10, Rps27, Thbs1, Actr3, Calm2, Pabpn1, Hdac1, Trp53inp1, Mdk, Laptm4a, Stmn1, Gm5805, Slc25a4, Ppid, Atp5f1a,
Mir682, Rpl7, Sdhb, Coxfa4, Psma2, Rps27rt, Rpsa, Psmb4, Psma3, Actg1, Psmb5, Ube2e1, Ptges3, Ppp1cc, Cct2, Actn4, Gja1, Dpy30, Zfp600, Pfdn1, Rbms1, Rps24, Rps4x, Rpl18a, Srp14,
Ifit3, Tbca, Eif5a, Rplp1, Gm6682, Ndufa7, Msn, Snrpd2, Kpna2, Rps14, Anp32b, Septin4, Polr1d, Ddx3x, Ndufv2, Itm2a, Dynll1, Uba2, Sec61g, Ctnnb1, Eif3e, Rps2, Odc1, Eif4g2, Gapdh,
Rps6-ps2, Tubb2b, Cripto, Ywhaz, Gpx4, Rpl14-ps1, Atp6v0e, Rpl41, Arl6ip1, Rpl5, Eif3f, Mtm1, Rnf128, Rps20, Dync1i2, Impdh2, Pabpc1, Hax1, Cdh1, Rps16-ps2, Hsp90ab1, Ybx3, Timm17a, Fam25a, Pcbp1,
Serpine2, Rpl21, Ywhah, Rps18-ps6, Pgrmc1, Tspan3, Dsp, Trh, Eef1g, Cse1l, Prpf8, Morf4l2, Tcp1, Cdk4, Gm5526, Dynlt1a, Hspb1, Rpl26, Ubxn1, Atp5mk, Rpl7a, Ube2d3, Polr2g, Psmd6, Rpl8,
Aprt, Pcna, Eif4a2, Glrx3, S100a11, Rpl35a, Gm4076, Rps27l, Anxa5, Snu13, Gm11847, Rpl6, Cct6a, Snrpe, Sinhcaf, Ifitm2, Prkci, Hnrnpa2b1, Acot10, Actb, Cfdp1, Gm10923, B2m, Tmem165, Basp1,
Sumo2, Btf3, Lamp1, Rpl22l1, Ero1a, H3f5, Ahcy, Atp5me, Ppp1ca, Platr10, Nme1, Igfbp2, Fxyd6, Cycs, Rps18, Rps25, Tpm4, Ddit4, Gm8225, Pcbp2, Gm10335, Cct5, Nudcd2, Rpl4, Rpl18,
LOC100044627, Rpl24, Arpc3, Ndufb4, Skp1, Rpl11, Flna, GM19420, Anxa3, Rbbp7, Pmp22, Slc25a5, Erh, Plin2, BC094435, Rpl39-ps1, Rpl32, Prdx2, Rpl37rt, Cox7a2l, Rps29, Myl6, Hcfc1r1, Pacsin2, Bex4,
Nae1, Cnn3, Cnn2, Tpt1, Psmd14, Flot2, Tmsb4x, Tubb5, Rpl22, Arpc2, Gng5, Uqcrc2, Vbp1, Chchd1, Grb10, Psma6, Capza2, Fn1, Mdm2, Cox7a2, Ywhaq, Cfl1, Ap2m1, Fau, Prdx1,
Vdac2, Sparc, Eif3i, P4hb, Wnk1, Psmb7, Atp5pf, Ndufa2, U2af1, Rbp1, Mfge8, Cd24a, Sptan1, Rpl28, Dek, Gm5643, Ranbp1, Rbmxl1, Npm1, Gm12481, Cyc1, Rpl36a, Rpl36al, Cacybp, H2ac23, Rps9,
Gm10709, Vim, Atp5f1d, Cul4b, Ndufa1, Tceal8, Tuba1b, Psmd12, Nutf2, Rpl38, Itga6, Cldn6, Asns, Psme2, Rps12, Nme2, Cox6b1, Hsp90b1, H19, Col18a1, Anxa1, Rpl17, Ndufb11, Hnrnpc, Pno1,
Ctsd, Dstn, Phgdh, Prtg, Eif3g, Srsf5, Csrp2, H2az1, LOC100503721, Akap12, Srp54a, Gm13363, Capzb, Ran, Gm10221, Txn1, Hspe1, Rpl9, Ppib, Gm6788, Ywhab, Arf1, Cyb5a, Slc2a3, RAB1,
Rbbp4, Eef1a1, Set, Rpl31-ps12, Gm12191, Rplp2, Cct7, Rpl3, Slc2a1, Psma4, Cox8a, Psma5, Ppp2ca, Polr2m, Rps27a, Rtraf, F3, Morf4l1, Romo1, Rpl10a, Hspa8, Atp5f1b, Eif1, C1qbp, Ppp2r1a,
Plp2, Gm3150, Polr2l, Vdac1, Rps28, Selenoh, Ptma, Pgam1, Serpinh1, Uqcrb, Gm13430, Rpl14, Rnps1, Tpi1, LOC100503055, Marcksl1, Snrpb, Psmb6, Elob, Rps15a, Banf1, Amotl2, Actn1, Rps23, Pebp1,
Dnajc8, Ywhae, Hnrnpu, Perp, Swi5, Cltc, Hmgn1, Sfr1, Tpm1, Rps12-ps24, Scpep1, Eif4a1, Atp6v1f, Sgk1, Tma7, Myadm, Eif4h, Rheb, Gm12508, Gm16409, Tagln, Bsg, Cnbp, Tdg, Capn2,
Dhx15, Vcp, Rpl13, Gps1, Asah1, Rpl36, LOC630855, Capza1, Nedd8, Tubb6, Gm2710, Rpl19, LOC100504784, Ssr2, Ccng1, Ftl2-ps, Snrpg, Cct4, Rpl34, Gm6756, Nanog, Tbrg1, Oaz1, Eif3k, Vps35,
Nap1l1, Csde1, Cks2, Rpl27a, Ndufa13, Cox5a, Atxn10, GM19558, Tsc22d1, S100a6, Eya4, Aldoa, Nucleolin, Acot9, Hsp90aa1, Hspd1, Msh6, Gm7334, Hnrnpa3, Oaz1-ps, Eef2, Capns1, Rps21, Sox2, Chchd2,
Rps26, Rhoc, Ddx17, Acta1, Hnrnpul1, Timm23, H2ax, Naca, Hnrnph1, Eif3d, Rpl23, Atp5mf, Rpl15, Rps15, Myl12a, Pkm, Ubb-ps, Phlda1, Cald1, Atp5pb, Cox6a1, Mdh2, Spink10, Cdk1, Ctsl,
Gm16374, Septin7, Ndufb6, Mrpl24, Hmgn2-ps1, Tomm20, Atp5pd, Gm8203, Calm1, Rpl13a, Krt8, Akr1a1, Morf4l1-ps1, Ifitm1, Rack1, Ftl1, Magoh, Atp6v0c, Arf4, Hnrnpab, Vgf, Eif2s2, Rps3, Gpx1, Cdc34,
Rpl17-ps10, Fat1, Ssr3, Ldha, Ddb1, Sarnp, Ajuba, Gabarap, Ppp1cb, Gars1, Nckap1, Gm10268, Jpt2, Fkbp1a, Ppia, Mcl1, Gsn, Txndc17, Utp3, Hint1, Fnta, Rps8, Uba52, Gm6402, Spint2,
Vdac3, Tjp1, Gnai2, Rpl10, Col1a1, Cox4i1, Nhp2, GM3601, Rps5, Mrfap1, Nono, Ccn2, Dppa5a, Krt18, Pgk1, Pdcd5, Rps13, Rps19, Spp1, Cox5b, Igfbp4, Rps11, Ubc, Gm10269, GM20253,
Ube2c, Rbm3, Cdc42, Fnbp1l, LOC100048552, Golga7, ADSS, Errfi1, Paics, Calr, Ier3, Pfn1, Ca2, Eno1b, LOC100504949, Lbr, Scd2, Cks1b, Gm19579, H3f3b, Arhgdia, Rpl23a, Cstb, Hspa5, Atp5mc3,
3000002C10Rik, Rras2, Lgals1, Taf9-ps, Hnrnpk, Rps17, Slc25a3, Eef1b2, Rpl37a, Zfp42, Rplp0, Fkbp3, Eif2s3x, Rpl27, Cd81, Arl4c, Paip2, Nedd4

Gene list: Gata3 OE mouse GSE12999 sample 2531
Study: GSE12999
